Organism: Rattus norvegicus
Source: Enrichr library DrugMatrix
Set type: genes differentially expressed in rat or human cells and tissues after a compound
Resource: https://ntp.niehs.nih.gov/drugmatrix/

Up-regulated or higher (309):
Jam2, Itm2c, Rps8, Pmpca, Ctsl, Epcam, Cd63, Vdac2, Pah, Cdc42, Lad1, Cp, Ahcy, Pfdn5, Gnmt, Sostdc1, Mgmt, S100a1, Slc4a11, Arhgap8, Pck1, Clp1, Cyp2e1, Hbs1l, Zfhx4,
Ibsp, Spp2, Vdac3, Esd, Myh9, Dpys, Pgam1, Slc31a2, Cd48, Glyr1, Hdac11, Tardbp, Sult1c2a, Mrpl28, Xpo7, Slc12a2, Prodh1, Atp6v1h, Ldhal1, Plcg1, Hspa5, Atp6ap2, Cope, Tacstd2, Nupr1,
Glod5, Stx7, Sptbn1, C13h1orf116, Immt, Lmbrd1, Rnpep, Serping1, Etnk1, Phlda3, Nap1l4, Zfyve21, Nnt, Hspe1, Abhd14a, Sub1, Lamp2, Gstp1, Rilpl2, Stmp1, Bckdhb, Acta2, Clns1a, S100a4, Upb1,
Ldha, Glyatl2, Txndc12, Tspan3, Spp1, Stag1, Dhtkd1, Tpt1, Gask1b, Selenbp1, Mccc1, Rida, Rab17, Rab11a, Rack1, Fam120a, Ca2, Lrp2, Irf2bpl, Apoe, Vegfa, Tmem176a, Abhd14b, Cox7a2l, Sat2,
Pdzk1ip1, Echs1, Pbld1, Ctdsp1, Rbm10, S100a9, Nr0b2, Tbca, Gars1, St3gal5, Ccdc47, Ppp1r1a, Fcho2, Nme3, Rps15, Rpl6, Use1, Pgrmc1, Ergic1, Rpsa, Ube2g2, Jade1, Slc25a3, Rere, P4hb,
Sdhd, Cdkn1c, Map4k3, Psat1, Med23, Urod, Wls, Rhoa, Ppp1r1b, Kmt5a, Sccpdh, Gstt3, Msrb1, Snn, Clcnka, Ctsf, Ephx2, Zfp219, Slc22a12, Rpl39, Anxa5, Ip6k1, Wdr13, Taldo1, Mapt,
Kdelr1, Rnf19a, Capg, Rpl23, Cbs, Slc6a12, Odc1, Dpp7, Acss2, Acad8, Abcb10, Ap2m1, Fth1, Rpl10a, Zfp36l1, Sox18, Cyb5a, Atp1b3, Mrps7, Macrod1, Tmed9, Rmi1, Anp32a, Coprs, Nop53,
Cdo1, Sumo3, Fst, Cotl1, Cltrn, Ftcd, Sult1a1, Tmem127, Acp5, Arl1, Slu7, Fcgrt, Hao2, Slc27a2, Ppp1cb, Dcn, Acadl, Cyp4a8, Cops4, Gsta2, Tmpo, Asb8, Slc22a19, Rps6, Mal2,
Gamt, Akr1b1, Rfwd3, Aldh16a1, Stat3, Arhgap27, Atp6v1f, Perp, Cxxc5, Rps10, Psmd6, Rnf128, Fmo1, Gabarap, Tmed10, Klk1b3, Creg1, Tns1, Pttg1ip, Atp1b1, Pgcka1, Tst, Pyroxd2, S100a16, Septin4,
Inmt, Cryab, Hk1, Cib1, Ybx3, Rps3a, LOC494529, Pdcd6ip, Swi5, Dpp4, Rtl8a, Ppp2cb, Acy1, Fibp, Cisd3, Gpx3, Ptcd3, Ezr, Haao, Ccdc17, Rps20, Cnot10, Cbr4, Pdpk1, Dsp,
Laptm4b, Vps25, Lrpap1, Ankrd46, Exosc4, Akr1a1, Txndc15, Bri3, Rap1gap, Carhsp1, Prodh2, Ndrg4, Nit1, Atp5mc2, Pigr, Slc38a2, Prss8, Mme, Cr1l, Btf3, Slc7a12, Prps1, Nipsnap1, Dpyd, Ypel3,
Cldn7, Churc1, Tmlhe, Xylb, Tmem252, Slc3a1, Chmp5, Hnrnpm, Plpbp, Hrg, Bdh2, Plod2, Eif4g2, Ccng1, Nit2, Mat2b, Rpl10, Stt3b, Hnrnpk, Hpgd, Rb1, Ren, Dusp3, Canx, Snrpel1,
Zfand6, Tmem50a, Purb, Arl2bp, Nedd4, Plekhb2, Slco4a1, Ankrd13c, Cdh1

Down-regulated or lower (291):
Prkar2a, Ssr2, Adora3, RGD1565157, Txnip, Trappc1, Gclc, Adamts1, Slc25a52, Slc35b4, Fbln5, Cxcl12, Ddc, Akr7a3, Adam10, Selenop, Grhpr, Ethe1, Eef2, Btg2, Rbm39, Tnfrsf12a, Mmp2, Cndp1, Slc39a8,
Mpc1, Degs1, Wbp2, Acadvl, Wnk1, Ehd1, Psmd13, Tpm4, Atp5f1d, Dusp7, Cpeb4, Nme2, Fahd2a, Atp5mc1, Rraga, Hadh, Ipmk, Cmbl, Hand1, Igfbp3, Ldhd, Mrpl53, Dcxr, Bola3, RGD1565889,
Txn1, Cd74, Sod1, Cox7b, Psmc5, Psmd2, Rps11, Nr2f6, Gatm, Defb1, Ndufa10l1, Maf, Anxa1, Atp5mf, Nrep, Ndufb10, Mtch2, Uqcrh, RT1-Da, LOC302085, Acsl4, Grpel1, Wdr83os, Pcbp1, Uso1,
Tmem150a, Tsc22d1, Samm50, Mrps14, Prxl2b, Inhbe, Plekha1, Psmc1, Sars1, Tsku, Ciapin1, Slc29a3, Mgat4b, Gclm, Phb2, Alas2, Rrp7a, Fxyd2, Nptxr, Gldc, Eps8, Slc25a10, Msmo1, LOC690109, Ccdc28a,
Rin2, Csde1, Sert1, Gal, Snx2, UGT1A6, Ctsh, Rab5if, F3, Pgap6, Tff3, Slc17a5, Slc44a4, Mrps25, Zfp354a, Fads1, Fam20c, Rnls, Hsd11b2, Apeh, Igfbp5, Ppcs, Slc22a2, Pecr, Abca2,
Tmem205, Lactb2, Fmo3, Ifit2, Tbce, Sar1b, Apcs, Tuba1b, Ppp2ca, Adipor2, Nid2, HIST1H4B, Atp5mc3, Slpi, Fbxw5, Glb1, Acyp1, Tgm2, Slc22a18, Sephs2, Fbp1, Pccb, Zfx, Comt, Lage3,
G6pc1, Furin, Depp1, Vps51, Stip1, Crem, Lyz2, Mgst1, Pdk2, Egf, Banf1, Crat, Slc37a4, Ppfia4, Tagln, Pxmp4, Ugdh, Pts, H1f0, Khk, Slc22a1, Rhoc, Idi1, Agtrap, Eif5,
Ndel1, Park7, Bex3, Rabl6, Bkgd, Rapgef5, LOC120101643, C18h18orf32, Ndrg1, Dao, Ptprj, Sparc, Cycs, Pgk1, Ndufb11, Atp5po, Umod, Hspa8, Ehhadh, Scp2, Psph, Prph, Rbp1, Slco1a1, Mtus1,
Parp16, Sdcbp, Clpx, Slc6a18, Tfrc, Abhd17c, Chpt1, Src, Tmem256, Spats2, Osgin1, Tceal8, Ywhah, Slc16a1, Acaa1b, Atp6v1a, Rbm8a, Acsm2, Podxl, Hacl1, Serf2, Srsf5, Col6a1, Cstb, Ppif,
Slc22a5, RGD1564906, Atp5f1a, Plac8, Nlgn2, Eif4e2, Apoo, Elovl1, Rdh16, Calb1, Col4a1, Mcrip2, Slco1a8, Rps17, Vmp1, Tcp1, Ggh, Rarres2, Mgat3, Ndufs2, Pebp1, Coa5, Kgd4, Atp5f1c, Kcna2,
Tbc1d10a, Ak3, Tsc22d3, Pdia3, Col4a5, Sdhb, Bmal1, Jun, Map3k12, Popdc2, Clcn1, Prdx2, Mrpl15, Me1, Gk, Col6a3, Prdx1, Mrps5, Gsta3, Etf1, Igsf11, Mif, Tollip, Tubb4b, Pnrc1,
Pkig, Anpep, Dio1, Ndufa5, Enpep, Gchfr, Galnt11, Gdi2, Glul, Dusp2, Shmt2, Cfl1, Herpud1, Smad5, Mrps33, Gucy1b2

Gene set: Etoposide-188 mg/kg in Corn Oil-Rat-Kidney-5d
